Gene set: HD Down-Regulated Genes In Human Blood PMID29652574
Species: Mus musculus
Database: Enrichr library HDSigDB Mouse 2021
Study: PMID:29652574
Set type: gene signatures collected for Huntington's disease research
Resource: https://www.hdinhd.org/

Genes (375):
Aak1, Abhd14a, Ablim1, Acap1, Ada, Afg3l2, Aldoc, Amt, Ankmy1, Ankzf1, Ap2a2, Araf, Arfgap2, Arhgap4, Arhgap45, Arhgef2, Asb1, Aspscr1, Atf7ip2, Atg10, Atg12, Atic, Atp13a1, Atp6v0e2, Atp6v1h,
Atxn2, B4galt7, Bap1, Bcl11b, Bin1, Bms1, Brd9, Brpf1, Btbd2, Cacna1i, Camk4, Capzb, Ccdc106, Ccdc51, Ccnb1ip1, Ccr7, Cd247, Cd248, Cd27, Cd33, Cd3e, Cd3g, Cd6, Cd7, Cd96,
Cdc37, Cdk2ap2, Cfap410, Cflar, Chmp1a, Cic, Clcn7, Clic3, Cln3, Clpp, Coasy, Cops7b, Coq3, Cox15, Cpsf1, Creld2, Cry2, Csde1, Ctsw, Cuta, Cxxc1, Cybc1, Cyfip2, Cyth4, Dbndd1,
Dcakd, Dctn5, Dcxr, Deaf1, Dgcr6, Dnaja3, Dop1b, Drg2, Dync1h1, Dyrk2, E4f1, Echdc2, Echs1, Edf1, Eef2, Eif3g, Eif3l, Eif4b, Elp3, Eml3, Eno2, Eno3, Entpd6, Ephb6, Evl,
Ezr, Fam50a, Fbl, Fbxo21, Fcf1, Fhit, Ficd, Fkbp4, Flad1, Foxj2, Fxyd5, Gal3st4, Ganab, Gimap3, Glg1, Gmppa, Gng7, Gpr68, Gprasp1, Grap, Grwd1, Gsdmd, Gstm2, Gtf3c5, Hacl2,
Hdhd3, Hgs, Hic1, Hpcal4, Idh3b, Impdh2, Ints1, Ints11, Ints5, Irf6, Itgal, Itgb7, Itpkb, Itpr3, Kat2a, Kcnmb3, Khsrp, Klf12, Klhdc4, Klhl22, Klhl3, Kmt5a, Kyat1, Lck, Lcmt1,
Lig1, Lime1, Llgl1, Lrch4, Lrfn3, Lrrc14, Lrrc20, Lrrc47, Lrrn3, Lsg1, Ltbp3, Ly9, Lyrm4, Lztr1, Maged1, Mal, Man1b1, Man2a1, Man2c1, Map4k1, Mapk13, Marchf6, Matk, Mbd4, Mcm7,
Med16, Mfge8, Mfsd11, Mlec, Mms19, Mprip, Mrpl41, Mrps10, Mrto4, Mst1, Mvd, Myo9a, Myo9b, Myom2, Mzf1, Nadsyn1, Nat10, Nat9, Ncln, Ndufb11b, Ndufs7, Ndufs8, Nfat5, Nfyb, Nipsnap1,
Nisch, Nol6, Nop2, Nop53, Nqo1, Nr1d2, Nubpl, Nudcd3, Numa1, Paf1, Pafah1b3, Pcnt, Pcsk7, Pcyox1, Pcyox1l, Pelp1, Pex16, Pgghg, Phgdh, Phka2, Pi4kb, Pik3cg, Pim2, Plcxd1, Plekhf1,
Plekhm1, Pnkp, Pnoc, Pnpla6, Pnpo, Pold2, Pole3, Polr1b, Polrmt, Pomt1, Pop5, Ppa2, Pprc1, Pqbp1, Prkcz, Prpf3, Psmc5, Pstpip1, Ptp4a2, Ptprcap, Puf60, Pvrig, Pwwp3a, Qtrt1, R3hdm2,
Rab11fip3, Rab40c, Rabgap1, Rad54l2, Rad9a, Ralgps2, Rangap1, Rassf1, Rassf7, Rbm10, Rbm6, Repin1, Retreg3, Rfc1, Rhot2, Ripk1, Rmnd5b, Rnf220, Rnf41, Rnmt, Rnps1, Rpl18, Rps16, Rps28, Rps3,
Rusc1, Samm50, Scamp3, Sdf2l1, Sec24c, Sf1, Sgsm2, Shpk, Sigirr, Skap1, Slc12a9, Slc35c1, Slc37a4, Slc38a1, Slc38a7, Slc5a6, Slc75a1, Slc9a8, Smarcd1, Snapc2, Snapc4, Snrnp35, Snupn, Snx6, Sorbs3,
Sp1, Speg, Spg7, Spn, Spock2, Spout1, Sptan1, Sptbn4, Stk25, Suv39h1, Sympk, Synj2bp, Syt11, Taf6l, Taok1, Tapbpl, Tatdn2, Tcea2, Tcf25, Tfpt, Thada, Thoc5, Tiam2, Timm22, Tmc6,
Tmem131l, Tmem204, Tmem214, Tnfrsf14, Tnip1, Tnpo2, Tomm22, Tomm40, Top3a, Tpm2, Trabd, Trappc6a, Trip6, Trmt61a, Trpv2, Trrap, Tsr2, Ttc4, Ttll12, Tug1, Tut1, Txlna, Tyk2, Uba7, Ube2g2,
Ubxn1, Ugcg, Uros, Usp11, Usp19, Usp5, Vegfb, Vps4a, Wdcp, Wdr18, Wdr6, Wdr73, Wdr74, Xab2, Yaf2, Yipf3, Zap70, Zbtb24, Zbtb3, Zbtb40, Zbtb48, Zc3h3, Zcwpw1, Zp3, Zswim1
